Gene list: Penicillamine-100 mg/kg in Water-Rat-Liver-0.25d
Species: Rattus norvegicus
Database: Enrichr library DrugMatrix
Set type: genes differentially expressed in rat or human cells and tissues after a compound
Resource: https://ntp.niehs.nih.gov/drugmatrix/

Up-regulated or higher (317):
Pah, Eef1b2, Sds, S100a16, Kgd4, Ran, Mrps5, Uba2, Med1, Cyp7a1, Uxt, Hspb8, Papss1, Tspan12, Araf, Myh9, Mrpl41, Mrps24, Apcs, LOC100125365, Fbxo9, Apoa2, Ndufa5, Msrb1, Msmo1,
Polr2g, Dpyd, Nlgn2, CES5, Babam2, Pnp, Prpsap2, Ppa1, Cyp1a2, Itih4, Nedd8, Gadd45a, Cdc50a, Fkbp11, Spp2, Perp, Icam1, Baz1b, Akr1c14, Oas1k, Mag, Osgin1, Adora3, Rps8, Ammecr1l,
Psma5, Hypk, Ctsf, Pdcd6ip, Lage3, Glyatl2, Echdc2, Arf4, Mgat3, Glod5, Fzd5, Nme2, Cdo1, Sorbs2, Cox14, Katnbl1, Tmem256, Rbis, Bola1, Sptbn1, Atp5mc2, Mmp2, Bkgd, Abcb6, Xylb,
Apoe, Cops4, Amacr, Numb, Prodh1, P4hb, Rnd2, Ufsp2, Slc38a3, Cyp2f4, Rps17, Ccl6, Zfx, Ndufb5, Tmed7, Dhrs1, Gdi2, Selenow, Cd1d1, Glul, Vegfa, Cul3, Pklr, Mrps33, Tmem50a,
Pecr, Marchf6, Zfand6, Slc2a1, Ibsp, Erlin1, Psma6, Cept1, Camk1, Fmo5, S100b, Cnn3, C1qa, Larp4b, Serpini2, Agxt2, Pop5, Grn, Mrpl32, Vps51, Hsbp1, Sult1a1, Hacl1, Apoa5, Rbp1,
Jtb, Cyp3a18, Sar1b, Polr2i, Jade1, Ttc19, Ghdc, Mtrf1l, Slc40a1, Pgcka1, Ccz1, Calm2, Selenof, Usp18, Cyp2c22, Trpm7, Cyp2c6, Bri3, Aldh3a2, Arf5, Mrpl16, Npc2, Cib1, Acsm2, HSD3B,
Rps20, Hprt1, Nfe2l2, Sorbs1, Lrp1, Ppif, Rnasek, RGD1564906, Gnpnat1, Fcna, Tyrobp, Timm10, Psmb4, Rab11a, Dusp2, Ube2b, Mdh2, Akap4, Kcna2, Ivns1abp, Smim14, Stt3b, Selenoh, Son, C1galt1c1,
Hspe1, Snrnp27, Ndufb11, Ltn1, Lsm5, Nrep, Banf1, Acsl4, Atp5mf, Rbbp6, Popdc2, Ndufb8, Pdia5, Sert1, Luc7l2, Cisd1, Itpa, Pck1, Capn15, Tnf, Mrpl28, Mgmt, Atp5pb, Tnfrsf9, Pacc1,
Vdac3, Churc1, Pfdn5, C1qbp, Pdlim1, Zfhx4, Ubl3, Urod, Psme1, Hp, Cela1, Cyb5a, Pdcd2, Rai14, Gstp1, Usp5, Ankrd13c, Mrps23, Cstb, Mpc1, Phb2, Gusb, Mrps7, Sult2a1, Wbp2,
Rps10, Snrpel1, Tmem218, Sec11a, Fabp7, Tacr1, Tns1, Gchfr, Serpina10, Actl6a, Srsf11, Hsd17b2, Adi1, Plac8, Atp5mc3, Dnaja2, Timm8a1, Scn4a, Rars2, Tbca, Dsp, Txn1, Cops9, Chst10, Dnajc15,
Rpl39, Kcnt1, Smad5, HIAT1, Abhd8, Pigr, Arhgap21, Gclm, Asic3, Selenop, Asgr2, C3, Rpl6, Prdx4, Yipf1, Pemt, Ostf1, Esd, Dram2, Tcp1, Cyp17a1, Gabarap, Hmga2, Kank1, Auh,
Ddc, C18h18orf32, Cycs, Trappc13, Hdip1, As3mt, Grpel1, Atp6v0b, Vps29, Pfdn1, Apoo, Uqcrh, Mat2b, Dapk1, Usp33, Micos10, Ahcy, Rnf128, Rps6, Zfp598, Urah, Sub1, Pabir1, Diaph1, C4bpb,
Rrp7a, Pxmp2, Washc3, Myadm, Gstt3, Col18a1, Tmem14c, Fndc3a, Ccdc126, Kmt2b, LOC679725, Lamtor2, Inhbe, Src, Rps3a, Ctla2a, Mrpl43

Down-regulated or lower (283):
Fabp1, Alb, Srd5a1, Nme3, Psme2, Rpl21, Rps19, Prodh2, Sdc2, Tsc22d1, Acp2, RGD1309362, Ugt2b15, Cideb, Adra2b, Pttg1ip, Cmbl, Slc22a18, Erp29, Kat2b, Enpp2, Adtrp, Sdhb, Tpsb2, Nipsnap1,
Masp2, Rcl1, Mgst1, Pgap2, Fads2, Eef2, Pc, Acly, Cavin3, Gckr, RT1-Da, Azgp1, Tsku, Acadvl, Uso1, Gars1, SULT1C1, Mif, Ier2, Acaa2, Klkb1, Acox1, C1s, Fgb, Fbp1,
Sephs2, Ppp1r3c, Avpr1a, Gda, Qki, Hspa5, Nr1h3, Ndufs7, Ephx1, Ldhal1, Rpl12, Cyp2c11, Cbs, Dnajc3, G0s2, Ctsc, Arl1, Acox2, Gc, Acadl, Adh1c, Znrf1, Bach1, F10, Grhpr,
Anapc2, Cuta, Baat, Nudt4, Psme4, Orm1, Samm50, Etf1, Plg, Hrg, Lypla1, Npm1, Sigmar1, Cd302, Ca5a, Cope, Pbld1, Cdc42, Fetub, Sdf2l1, Mat1a, Rpl32, Papss2, Comt, Swi5,
Akr1a1, Atp5po, Fth1, Pdia4, Nsdhl, Mbl1, Cp, Cpt1a, Wbp1l, Bnip3l, Acat1, Ubqln1, Litaf, Hspa8, Hadhb, Acta2, Aph1a, Ctsl, Mgat4b, Tm9sf2, Desi2, Csde1, Slc22a7, Dnase1l3, Pdia3,
Dgat2, Mtarc2, Rida, Cyp4f6, Rpl23, Hal, Eci3, Cd14, Serpina3m, Tars1, Sumo3, Atp5mc1, Hsd17b6, Psma4, Rab5if, Rarres2, Ebp, Psmd4, Eef1g, Ybx1, Akr1d1, Serpina11, Cyp3a23-3a1, Gdf15, Tmem150a,
Ldha, Gjb1, Apoc1, Stmp1, Herpud1, Ndufa10l1, Isca2, Lipc, Mal2, Hmgb1, Insig2, Srsf5, Rpsa, Cfi, Cpb2, Tat, Atp5f1a, Cldn3, Rraga, Pgrmc2, Scp2, Map2k5, Tmbim6, Dhtkd1, Serping1,
Cpn1, Aox1, Atp6v1c1, Mpst, Manf, Etfb, Ppdpf, Sc5d, Ppp1ca, Sod1, Acadm, Emc3, Tmem205, Itih3, Optn, Ang, Ugp2, Clpx, Ak2, Serpina3c, Fahd2a, Vtn, Psmb3, Gstm1, Gsta3, Prelid1,
Plbd1, Mxd4, Copz1, Slc37a4, Mfsd2a, Slc7a9, Anapc5, Tnfsf12, Hmgcs1, Slc27a2, Pts, Stac3, Lrpprc, Retsat, Bckdhb, Plpp3, Creg1, Akr7a3, Apoa1, Lamp2, Cyp2a2, Ddx6, Tmem176a, Slc25a20, Bsg,
Mrps35, C4bpa, Slc16a1, Hsd3b7, Sec22b, Fah, Acsl1, Alad, Trap1, Gsta2, Lcat, Pgrmc1, Rexo2, Nupr1, Serpina3n, Nit1, UGT1A6, Nit2, Ncln, Agt, Agpat2, Hao2, Cth, Abat, Ccdc47,
Crym, Fh, Rpl29, G6pc1, Ehhadh, Slc22a1, Zfp36l1, Kynu, Adipor2, Hspb3, Slc10a1, Cyp51, Srrm2, Otc, Sult1e1, Tubb4b, RGD1565889, Ei24, Tst, Csad, Anapc11, Crot, Dhrs3, Mrfap1, Nt5e,
Ak3, Paics, Prph, Ugdh, Cd74, Upb1, Prdx1
